Organism: Homo sapiens
Source: Harmonizome dataset Tahoe Therapeutics Tahoe 100M Perturbation Atlas
Set type: drug perturbation
Association: gene-drug perturbation associations by differential expression of gene following drug perturbation
Measurement: gene expression by RNA-seq

Increased expression (100):
CXCL8, GAPDH, MYH9, AKAP12, MT2A, NDRG1, ERRFI1, TRIO, TMSB10, ABL2, MAP1B, SPTBN1, ATP2B1, EXT1, SFTPA2, PTMA, ATP2B4, SRRM2, ACTG1, APBB2, PABPC1, ELL2, HIPK2, APLP2, RPS6,
MKI67, KCNMA1, CENPF, NPM1, ACTN1, S100A10, RABGEF1, MACF1, PALM2AKAP2, RPS27, EIF4A1, NAV2, HNRNPH1, DTNA, HIVEP2, PPP1R15A, PRRC2C, ZSWIM6, ITGA2, STC2, NR3C1, YWHAZ, RPL37A, AHNAK, FTL,
GRB10, SLC38A2, SLC35F3, JMJD1C, VEGFA, RPL19, TM4SF1, RPS19, CLIP2, CALM2, BASP1, ANLN, MAP4K4, TXNIP, RTN4, RPS12, AKAP13, STC1, CREB5, HILPDA, APP, LTBP1, SETD5, SNX9, HSPA8,
TOP2A, FLNA, LMNA, NTN4, IQGAP3, RPS3, CAPN2, RPL37, FMNL2, RPL35, COPA, TPM3, SPAG9, ASAP1, ENO2, FAT1, MSN, SHB, ARL6IP1, NPAS2, NUCKS1, RACK1, SAMD4A, HSP90AA1, SHC3

Decreased expression (100):
- FN1 (fibronectin 1)
- PTGS2 (prostaglandin-endoperoxide synthase 2)
- CYP1B1 (cytochrome P450 family 1 subfamily B member 1)
- NRG1 (neuregulin 1)
- NAMPT (nicotinamide phosphoribosyltransferase)
- ITGA1 (integrin subunit alpha 1)
- HSPA5 (heat shock protein family A (Hsp70) member 5)
- GLIS3 (GLIS family zinc finger 3)
- AHR (aryl hydrocarbon receptor)
- CANX (calnexin)
- SYT1 (synaptotagmin 1)
- ETV1 (ETS variant transcription factor 1)
- NRIP1 (nuclear receptor interacting protein 1)
- ZBTB20 (zinc finger and BTB domain containing 20)
- TMEM165 (transmembrane protein 165)
- TMEM156 (transmembrane protein 156)
- STAT1 (signal transducer and activator of transcription 1)
- PDE4D (phosphodiesterase 4D)
- EFNA5 (ephrin A5)
- MBD5 (methyl-CpG binding domain protein 5)
- HIF1A (hypoxia inducible factor 1 subunit alpha)
- CD44 (CD44 molecule (IN blood group))
- OSMR (oncostatin M receptor)
- ETV6 (ETS variant transcription factor 6)
- HSP90B1 (heat shock protein 90 beta family member 1)
- TAS2R14 (taste 2 receptor member 14)
- IRAK3 (interleukin 1 receptor associated kinase 3)
- ZNF292 (zinc finger protein 292)
- CAB39 (calcium binding protein 39)
- TAX1BP1 (Tax1 binding protein 1)
- CNOT2 (CCR4-NOT transcription complex subunit 2)
- B4GALT5 (beta-1,4-galactosyltransferase 5)
- TENT5A (terminal nucleotidyltransferase 5A)
- TGFA (transforming growth factor alpha)
- RUNX2 (RUNX family transcription factor 2)
- GPCPD1 (glycerophosphocholine phosphodiesterase 1)
- PAN3 (poly(A) specific ribonuclease subunit PAN3)
- NFE2L2 (NFE2 like bZIP transcription factor 2)
- NFKBIZ (NFKB inhibitor zeta)
- DPYD (dihydropyrimidine dehydrogenase)
- HS2ST1 (heparan sulfate 2-O-sulfotransferase 1)
- CLTC (clathrin heavy chain)
- MAML2 (mastermind like transcriptional coactivator 2)
- SPIDR (scaffold protein involved in DNA repair)
- IFI16 (interferon gamma inducible protein 16)
- ZMYND8 (zinc finger MYND-type containing 8)
- ATP1B1 (ATPase Na+/K+ transporting subunit beta 1)
- PELO (pelota mRNA surveillance and ribosome rescue factor)
- FTH1 (ferritin heavy chain 1)
- BIRC3 (baculoviral IAP repeat containing 3)
- AOPEP (aminopeptidase O (putative))
- AHI1 (Abelson helper integration site 1)
- IRF2BP2 (interferon regulatory factor 2 binding protein 2)
- NRP1 (neuropilin 1)
- RBM39 (RNA binding motif protein 39)
- CTNNB1 (catenin beta 1)
- PARP14 (poly(ADP-ribose) polymerase family member 14)
- DHRS3 (dehydrogenase/reductase 3)
- SCD (stearoyl-CoA desaturase)
- PRELID2 (PRELI domain containing 2)
- ETNK1 (ethanolamine kinase 1)
- MARCHF6 (membrane associated ring-CH-type finger 6)
- UBE2K (ubiquitin conjugating enzyme E2 K)
- SNTB1 (syntrophin beta 1)
- SMOX (spermine oxidase)
- VEGFC (vascular endothelial growth factor C)
- ERO1A (endoplasmic reticulum oxidoreductase 1 alpha)
- CTNND1 (catenin delta 1)
- DNAH5 (dynein axonemal heavy chain 5)
- EREG (epiregulin)
- SLC20A1 (solute carrier family 20 member 1)
- NCOA7 (nuclear receptor coactivator 7)
- PPP2R2A (protein phosphatase 2 regulatory subunit Balpha)
- MGST1 (microsomal glutathione S-transferase 1)
- TRA2A (transformer 2 alpha homolog)
- DCAF5 (DDB1 and CUL4 associated factor 5)
- FBXO32 (F-box protein 32)
- PDIA3 (protein disulfide isomerase family A member 3)
- SKAP2 (src kinase associated phosphoprotein 2)
- ARID4B (AT-rich interaction domain 4B)
- CD46 (CD46 molecule)
- UGDH (UDP-glucose 6-dehydrogenase)
- SLC5A3 (solute carrier family 5 member 3)
- SUMF1 (sulfatase modifying factor 1)
- FAM20C (FAM20C golgi associated secretory pathway kinase)
- SPDYA (speedy/RINGO cell cycle regulator family member A)
- ESCO1 (establishment of sister chromatid cohesion N-acetyltransferase 1)
- EIF2AK1 (eukaryotic translation initiation factor 2 alpha kinase 1)
- SINHCAF (SIN3-HDAC complex associated factor)
- PPME1 (protein phosphatase methylesterase 1)
- STAU1 (staufen double-stranded RNA binding protein 1)
- BZW1 (basic leucine zipper and W2 domains 1)
- LNPEP (leucyl and cystinyl aminopeptidase)
- TBC1D22A (TBC1 domain family member 22A)
- PLCB1 (phospholipase C beta 1)
- IFI44L (interferon induced protein 44 like)
- RNF10 (ring finger protein 10)
- PLSCR1 (phospholipid scramblase 1)
- GLUL (glutamate-ammonia ligase)
- RIGI (RNA sensor RIG-I)

Gene set: Peretinoin_SW 900
Peretinoin perturbation in SW 900 cell line (Tahoe Therapeutics)
